Gene list: GSE172490_5_v_1_junb_mouse
Species: Mus musculus (genes given as human orthologs)
Database: Harmonizome dataset RummaGEO Gene Perturbation Signatures
Description: th2 wt strain c57bl/6 junbfl/fl polarizing condition naive cd4+ cells splenocytes vs th2 ko strain c57bl/6 junbfl/flcd4cre polarizing condition naive cd4+ cells splenocytes (RummaGEO, )
Study: GSE172490
Link: https://rummageo.com/term-search?q=GSE172490
Set type: gene perturbation
Association: gene-gene perturbation associations by differential expression of genes across RNA-seq samples from NCBI GEO
Measurement: gene expression by RNA-seq

Increased expression (269):
AGFG1 AJUBA AKAP19 AKR1A1 AMIGO2 ANXA2 AOPEP APOBR ARAP2 ARC ARHGEF6 ARID3A ARL6IP4 ASAP1 ASXL1 ATP1A1 ATP8B4 B4GALNT1 B4GALT5 BATF BCL2L1 BCL2L11 BCL6B BDH1 BHLHE40
BTG1 BZW2 C1QTNF12 CALHM6 CALM1 CAPZB CASK CCN4 CCND3 CD226 CD4 CD44 CD79B CD81 CD83 CDC25B CENPM CFL1 CHMP2A CHRNG CISH CMPK2 CNDP2 COX17 CPT1B
CRABP2 CSF1 CTLA4 CTNNBL1 CTSS DCAF15 DENND5A DLG3 DNAJB14 DNAJC25 DTHD1 DUSP5 EDEM1 EDF1 EEIG1 EFHD2 EHBP1 ENDOD1 ENO3 EPSTI1 FAM117B FASLG FBXO17 FCHO2 FGF2
FILIP1L FNDC10 GALNT14 GFI1B GIMAP4 GINS4 GJB2 GPR171 GPR183 HEMK1 HILPDA HPX HSPA8 ICAM1 ICOS ICOSLG IGF2BP1 IGFBP7 IKBKE IL12A INPP5B INPP5D IQSEC2 IRAG2 IRF1
IRF8 ITGA4 ITM2C KAT2A KCNJ8 KRT17 LAD1 LAMTOR2 LAS1L LIF LITAF LRRC32 LSP1 LZTFL1 MALT1 MARCKS MCL1 MCM3 MCM7 MCOLN2 METAP1 MEX3A MICAL1 MINDY2 MPC2
MTAP MUC1 MYO1E NCF1 NDUFAF2 NDUFB7 NEK6 NFKBIA NLRC5 NMRK1 NPC2 NR4A1 NR4A2 NR4A3 NRGN NRN1 NRROS NSMCE2 NT5DC1 NUDT4 OCLN PACSIN1 PAPPA2 PCGF5 PDE5A
PDIA3 PDZK1IP1 PENK PHLDA1 PIK3R1 PIM2 PLA2G4F PLK2 PLXNC1 PPP3CA PRDX1 PRKCA PRKCQ PSMA4 PSMB10 PSME1 PSME2 PTPN1 RAB8A RALA RASD1 RASSF2 RBM17 REL RGS13
RILPL2 RNASEH2A RNF24 ROMO1 RPL11 RPL19 RPL21 RPL31 RPL35A RPL6 RPL7A RPS14 RPS15 RPS16 RPS17 RPS19 RPS27A RPS7 RPS8 RRAS2 SDF4 SEMA4C SERPINE2 SFI1 SH2D1A
SHCBP1L SLC23A2 SLC2A6 SMIM33 SMYD5 SNRPE SNRPG SPEF1 SPTY2D1 SRP14 SRP19 SRSF5 ST6GAL1 ST8SIA6 STAT3 STING1 STK39 SUMO3 SWAP70 SYNJ1 SYNPO SYTL2 TAPBP TBC1D10A TG
THY1 TICAM2 TIGIT TKT TLK1 TLR7 TMED1 TMEM131L TMEM95 TMIE TMSB10 TMTC4 TNFRSF18 TNFRSF9 TNFSF10 TNFSF4 TRAPPC11 TRAPPC6B TRIB1 TRMT10B TRPC1 TRPM6 TSPAN13 TSPAN2 TTLL1
TUBA1B TUBB4B UAP1 UEVLD UGDH UPK1A UQCRH VIM WNT10B XAB2 XDH YWHAH YWHAQ ZBTB12 ZBTB46 ZDHHC15 ZDHHC2 ZNF318 ZNF395

Decreased expression (342):
ABTB2, ACTR3, ADAM19, ADARB1, ADNP2, AFP, AHRR, ALG10, AMMECR1, AMMECR1L, ANKRD28, AP2M1, ARHGAP28, ARHGEF9, ARID1B, ARMCX4, ARNT2, ATF2, ATF6, ATG2B, ATM, ATP10A, ATP2B1, ATP8B1, ATP8B2,
ATP9A, B4GALNT4, B9D2, BAZ1A, BCAT1, BCL11B, BCL9, BDH2, BIN2, BLTP3B, BMP7, BPGM, BRD7, BTBD19, BTBD7, C1S, CA12, CAD, CALCRL, CAMSAP1, CASP3, CCDC85C, CD5, CD6, CD84,
CDC42BPA, CDC42EP3, CDC73, CDK6, CEP162, CEP44, CHM, CITED2, CLASP1, CNIH3, CNNM1, CNOT1, CNTRL, COL15A1, COMTD1, COPA, CPD, CPEB1, CPLANE2, CRTAM, CRYBG3, CSNK1G1, CTH, CTNNA1, CYLD,
DDB1, DENND11, DENND3, DGKI, DGKK, DIAPH2, DNAJA2, DNAJB5, DNMT3A, DOCK11, DOCK2, DSPP, DST, DUSP16, DUSP3, DYRK3, EBF1, EGFR, EHD4, ELK3, ELMO2, ELOVL4, EP300, EPB41L4B, EPHX1,
ERLIN1, EXT1, FGF13, FIBCD1, FLNA, FLNB, FOCAD, FRMD4A, FRRS1L, FURIN, GALNT3, GART, GBF1, GFOD1, GIT1, GJA1, GNAO1, GOT1, GPR68, GRB10, GSN, HEATR1, HIVEP3, HNRNPUL1, HOOK2,
HSPA5, HSPA9, IARS1, IBTK, IGF2BP3, IL12RB1, IL13, IL18RAP, IL1A, IL1RAP, IL27RA, IL36R, IL6R, IMPDH1, INHBA, INSR, ISM1, ITGA3, ITGAL, ITGAV, ITPRID2, ITPRIPL2, JUNB, KCNC2, KDM4A,
KDM5B, KLHDC2, KLHL7, KSR1, LAMC1, LANCL3, LAT, LCP2, LEF1, LIMS1, LONRF3, LPCAT3, LPXN, LRATD1, LRBA, LRRFIP1, LRRK2, LTA, MACF1, MAP4K4, MAPK6, MAPKAPK2, MAPRE2, MBNL2, MDN1,
MED12, MFHAS1, MLLT3, MOB3B, MPP2, MSC, MSI1, MTA1, MUC16, MYSM1, NCKAP1, NCOA2, NCS1, NEDD4, NEDD9, NEK10, NEK7, NFAM1, NFAT5, NFATC2, NFKB1, NFX1, NIBAN2, NUP160, NUP98,
OLR1, OTOGL, P2RY1, PDE7A, PDGFB, PDHA1, PDIA5, PDZD8, PET117, PFKP, PHF21B, PIAS2, PIK3AP1, PLCB2, PLEK, PLEKHH3, PLEKHO2, PNRC2, POU2AF1, PPP1R9B, PPP2R3A, PPP6R1, PRDX2, PRDX3, PRKCE,
PRKDC, PRXL2A, PSAT1, PSME3, PSPC1, PTGDR, PTGER2, PTPN22, PTPN5, PTPRJ, QDPR, RAB11FIP3, RAB11FIP4, RAB3GAP2, RABEP1, RALB, RAPGEF1, RGS16, RHBDD1, RHOBTB3, RNF145, RNF149, RORC, RUNX1, RUNX2,
RYK, SASH3, SDC1, SDE2, SEC16A, SEC16B, SEMA6A, SEMA7A, SEPHS2, SESN2, SETD7, SETDB2, SETX, SH3RF1, SIK3, SIX1, SKIC3, SLAMF1, SLAMF6, SLC13A3, SLC16A10, SLC16A2, SLC30A4, SLC38A1, SLC38A2,
SLCO3A1, SLCO4A1, SMIM10L1, SMO, SORL1, SOX15, SOX4, SOX5, SPATA13, SPHK1, SPIN4, SPRY1, SRGAP3, STAG3, STK26, STRA6, STRBP, SUPT20H, SYN1, TARS1, TBCEL, TBL1XR1, TCOF1, TET3, TEX15,
TEX264, TGFB1, TIAL1, TIAM1, TM9SF3, TMC8, TMED8, TMEM229B, TNKS, TNKS2, TOPORS, TP53BP1, TRAF5, TRIM66, TRRAP, TSC22D2, TSPAN6, TSTD2, TTC39B, TXNDC12, UBA1, UBE2G1, UBE4B, USP45, USP6NL,
UVRAG, VAC14, VANGL2, VASP, XKR6, XPOT, XRCC5, YTHDC2, ZBTB32, ZFAT, ZFP36L2, ZIC2, ZMYM6, ZNF592, ZNF605, ZNF697, ZYX
